MCF7 RG108 100NM 24H
Homo sapiens, Enrichr library Sciplex Drug Perturbation Signatures 2025

Set type: genes differentially expressed after treatment with a drug or compound
Resource: https://jaspar.elixir.no/

Up-regulated or higher (499):
ABCA3 ACSS3 ACTG1 ACTN1 ACTN4 ADAR ADCY8 ADI1 ADIPOR2 AFAP1 AKAP9 ANAPC11 ANKRD28 ANP32B APLP2 APOD APP ARF1 ARFGEF1 ARHGAP12 ARHGAP18 ARID5B ARL6IP1 ARSD ARSG
ARTN ASAP2 ASPM ATMIN ATP1A4 ATP2B1 ATP2C1 ATP5F1D ATP6V0A2 ATXN7L3B B2M BBX BLVRB BRCA2 BRCC3 BRD3 BRI3BP CALCR CALM1 CALM2 CALR CALU CAMSAP2 CAND1 CAPNS1
CAPZB CASTOR2 CCDC124 CCDC170 CCDC7 CCDC85B CCND1 CCNI CCT4 CD59 CD63 CD81 CDKAL1 CDV3 CELSR2 CENPP CEP152 CEP350 CERS6 CIAO2A CKAP4 CLASP2 CLIC4 CLIP1 CMBL
CMIP CMSS1 CNBP CNIH1 CNIH4 CNOT10 COG5 COG7 COL12A1 COL4A5 COX4I1 COX7C COX8A CPT1A CRK CSDE1 CST3 CTSD CXXC5 CYB561 DAAM1 DDAH1 DDX6 DHFR DHX32
DHX36 DIAPH2 DIP2B DMXL1 DNMBP DOCK5 DOCK6 DOK7 DSCAM DSG2 DSPP DSTN DYNLL2 ECE1 EEF1A2 EGLN1 EID1 EIF2AK3 EIF3I EIF4G1 EMP2 ENO1 ENOSF1 ENPEP ENTREP1
EPCAM ERBB4 ERC2 ESYT2 EZR FAF2 FAM217B FAM91A1 FANCC FLNA FOS FOXM1 FUBP3 G2E3 GABPB1 GALNT6 GAPDH GATAD2B GDI2 GDNF GNB1 GNPDA1 GPATCH2 H2AZ1 H3-3B
HDLBP HELZ HIBCH HIF1A HMGN1 HNRNPUL1 HP1BP3 IARS1 IDH2 IGBP1 IGF2R IMMT INO80D IQGAP1 IRF2BPL JMJD1C KHDRBS1 KIF11 KMT2A KNL1 KPNA4 KPNA6 KRT18 KRT8 LAMP2
LAPTM4A LARP1 LARP1B LARP4B LEPROT LGALS3BP LMNB1 LOC112694756 LPP LRP10 LUC7L3 MAGT1 MALRD1 MAN2A1 MAP3K20 MARCHF6 MARK3 MAST4 MAVS MBNL1 MBTPS1 MCFD2 MCM7 MDGA2 MDM2
MED13L MIB1 MIPOL1 MKI67 MLLT3 MLXIP MORF4L1 MRPL13 MRPL20 MRPS16 MRPS34 MRTFA MTCH2 MTDH MTMR4 MUC16 MYBL2 MYH9 MYL6 MYO16 MYO1E MYO6 MYO9A MYO9B NADK
NARS2 NCAM2 NCKAP1 NCOA3 NDUFB9 NDUFV3 NFATC2 NHERF1 NOL10 NONO NPM1 NR2F2 NR4A1 NRAS NT5C2 NT5DC3 NUCKS1 NUDT3 NUP160 OAZ1 OCIAD1 OGA OXR1 PAAF1 PABPC1
PAFAH1B3 PARD3 PARD6B PARK7 PARP14 PARP4 PAWR PCBP2 PCM1 PCNX1 PCNX4 PDCD4 PDIA6 PDLIM5 PFDN4 PFKFB3 PFN1 PGAP6 PGM2L1 PGR PHACTR2 PHB1 PHF20 PIAS1 PIEZO1
PIGT PITPNC1 PLK2 PLPPR2 PLXDC2 POLE POLR2E POTEF PPDPF PPFIA1 PPIB PPL PPM1D PPP1R14B PPP1R15B PPP1R9A PPP2R5C PRKAR2A PRKX PRPF40A PRPF8 PRR11 PRRC2C PSMA4 PSMA7
PSMD11 PSMD6 PTMA PTPN12 PTPRE PTPRK PUM1 RAB10 RAB3D RABGAP1L RALY RBM25 RBM3 RBM47 RNASEK RNF103-CHMP3 RNF115 RNF216 RNFT2 ROCK2 RPL10A RPL11 RPL12 RPL13A RPL15
RPL18 RPL18A RPL19 RPL21 RPL23A RPL26 RPL27 RPL28 RPL29 RPL3 RPL30 RPL32 RPL34 RPL35A RPL36 RPL37A RPL38 RPL5 RPL6 RPL7 RPL7A RPL8 RPLP0 RPLP1 RPLP2
RPS10 RPS11 RPS12 RPS14 RPS15 RPS15A RPS16 RPS17 RPS18 RPS19 RPS2 RPS20 RPS23 RPS27 RPS28 RPS29 RPS3 RPS3A RPS4X RPS5 RPS7 RPS8 RPS9 RPSA RRP1B
RSL1D1 RSL24D1 RTN3 S100A11 SCCPDH SCUBE2 SEC16A SEMA3B SEMA3C SEPTIN9 SERINC5 SET SEZ6L2 SGCG SH3BP5 SH3KBP1 SHISA5 SHISA9 SINHCAF SIPA1L1 SLC25A1 SLC25A3 SLC27A3 SLC30A9 SLC39A6
SLC7A2 SLCO3A1 SLTM SMIM14 SMURF1 SNX29 SPAG9 SPOP SPRING1 SPTBN1 SQLE SQSTM1 SSBP2 SSBP3 SSR4 ST3GAL1 STAT1 STK26 STK39 STMN1 STOM STX8 SUCLG2 SUGP2 SVIL
SZRD1 TAOK3 TBK1 TBL1X TCEA1 TCF3 TECPR2 TFAP2A TFDP2 TJP1 TLN1 TM9SF3 TMBIM6 TMED10 TMED9 TMEM135 TMEM223 TMEM44 TMSB10 TNPO1 TOB1 TOP2A TOP2B TPD52 TPI1
TPM4 TPT1 TPX2 TRIM37 TRIR TTC3 TUBA1B TUBB TUBGCP2 TUFM TXNIP TXNRD1 UBE2H UBL3 UGDH UNK UQCC1 USP14 UVRAG VANGL1 VGLL4 VPS72 WASF2 WASHC4 WDR73
WIPF1 WSB1 WWP1 XPO1 XRCC5 XYLT1 XYLT2 YIPF4 YTHDF1 YWHAB YWHAZ ZDHHC14 ZDHHC20 ZDHHC7 ZFP64 ZMYND8 ZNF160 ZNF217 ZNF331 ZNF609 ZNF721 ZNHIT1 ZRANB3 ZZEF1

Down-regulated or lower (498):
GREB1L, CUX1, USP3, AVL9, SULF2, RNF150, SPPL2A, ZNF254, RDX, AKAP8L, TMEM117, SMARCA4, ABHD12, NCOA2, RBM6, NPAS3, UBR2, APBB2, RAB5A, TRAPPC9, QSER1, MAP4K4, LRP5, NAV1, GPR107,
SAP130, DERL1, FOCAD, TOP3A, GPR137C, XBP1, PLEKHA7, JARID2, CUL1, DNAJC11, SHROOM3, FNBP1, SAMD12, REPS1, ZNF708, CAMTA1, ZBTB35, ZFAND3, PDXDC1, RFX7, RPRD2, CELSR1, PTPN1, SYT1, DPYD,
VPS26A, FAM120A, FOXO3, SREBF2, USP48, BCAS3, MBOAT7, NCAPG2, ZCCHC7, SLC19A2, RUFY2, TEX14, GLCCI1, ZNRF1, WWOX, ATXN7L1, FLOT2, MAP2K1, MYL12A, ASH1L, MAP3K2, SLC52A2, PKM, RABGAP1, SON,
GOLPH3, CORO1B, TRIM33, GPATCH8, MKLN1, CNKSR3, CDC50A, DDX3X, FDPS, TJP2, TMEM161B, GSE1, EIF4B, UBE2O, CSNK2A2, ATP6V0E1, ADARB1, HSPA8, SCD, ANAPC5, GNAS, RAB7A, MYT1, PLA2G12A, MAP7,
ATXN3, MPRIP, VTI1A, CHD6, DHRS7B, CDC42BPB, TMEM150C, SOX4, C2CD3, TYW1B, AFG2A, ZNF83, ITPR2, MTA3, DHCR7, CYRIB, STAU2, NCOA6, PRKCE, LSM14A, KMT2C, FASN, RNF10, KTN1, CANX,
CLDN3, CA12, DNAJA1, APPBP2, EMCN, FOXK2, ST8SIA6, TSEN2, MYCBP2, ANKS1B, IVD, IFNAR1, DNAJC5, TRPM7, EP400, BBLN, STARD13, EXT1, KDM6A, TSC22D2, LSG1, GNGT1, INTS2, EPS15L1, ELP2,
HADHA, SRGAP1, PPA2, SND1, PLCB4, KCNMA1, BMAL2, ATRNL1, KIF13A, FBXL17, CUL3, IGFBP4, GMDS, NCKAP5, TAF3, AKAP1, GRHL2, PTGES3, LTBP1, SLC38A10, PDZRN3, UBE3C, RAB3GAP2, IMMP2L, ZNRF3,
MSI2, UBR5, PSD3, GINM1, CCDC47, AREG, FAM120B, MCCC2, SLC16A6, PLOD3, THRB, HECTD1, CBR4, SOS2, MBNL3, TSC22D1, STK24, MPHOSPH9, NRDC, ATP6AP1, BAZ2A, RNF4, ASAP1, GPC6, DNAJC1,
CAMKMT, MXD1, GGA2, LPCAT3, IQANK1, SMYD3, MAN1A2, SUMF2, PPP3CA, NECAB1, BCAS1, AOPEP, GTF2F1, IBTK, IGF1R, ATP2A3, BTRC, NCOR1, SLC24A3, GNAQ, HS6ST3, MTHFD1L, CRTC3, ABHD3, ZNF292,
PHIP, DLG5, BCAS4, PHYKPL, GIPC1, TANC2, UBTD2, VPS13D, BLTP1, PTK2, CNOT4, BAZ1A, MACROD2, RMND1, TMEM192, SNRNP70, IGFBP2, TMEM65, NAA16, SLF2, PTPRA, BMPR2, TBL1XR1, HERC4, DOCK4,
AUTS2, ZMYM2, BICRAL, FAF1, POLA2, TMEM164, SIRT1, PRCC, PCNT, CHD9, LLGL2, EML4, WBP4, DTNA, RANBP9, SACK1B, ZFAND6, STAG2, RAD17, UBL4A, TRIM27, PREX1, DCUN1D4, GSTO2, MICU2,
ADCY9, TRAPPC10, EVL, PIGB, SPECC1, CEACAM6, AGR2, RBM39, TMCC1, FER, USP53, RBM5, STRN3, GART, RABEP1, CUEDC1, NRCAM, ESR1, SRSF4, RNF168, GATA3, ZC3H14, SUPT16H, NUMB, BCAR3,
ALKBH5, SNRNP40, HSP90AA1, N4BP1, TRERF1, ACBD6, ADAMTS19, UBE2J1, ANKMY1, PRMT1, CHPF, R3HDM2, KDM3B, PHF2, TET2, ITPRID2, SFXN5, KPNA1, TRAP1, ANKS1A, ERBIN, CCSER1, ZBTB4, PPP4R3B, TEAD1,
TPD52L1, STARD10, TOGARAM1, PACS1, PRMT2, DMPK, INVS, UBE3A, SENP7, TAF7, RASSF8, TTC6, P4HB, RALGPS1, ARIH1, PAIP2, TAX1BP1, TMEM64, NOTCH3, PARP6, GLE1, AGO2, KMT5B, XPC, TMPRSS4,
TRIP12, ZFYVE1, OSBPL9, ZNF124, PAFAH1B1, SCAF11, COA1, LNX1, STRBP, WASL, EIF4G3, SPTSSB, TTC17, RICTOR, ABCA5, MLLT10, CEP170, DCAF7, FBXW7, SSH3, UGGT2, AMBRA1, PRKAR1B, PLEKHA6, UBC,
PMEPA1, ATP5MF, EEF1A1, STIM1, RALGAPA2, SNTB2, BTBD7, EDC3, MAN1A1, PRPF6, HIPK1, PSMD5, FBP1, NUP153, RAD51B, EPB41L5, SYNE2, SLC25A5, PPM1E, JADE2, MYO5C, GCN1, INPP4B, AHCYL2, STXBP1,
AP4E1, ATL3, TBC1D23, BRD10, BIRC6, CAMK2D, TMEM178B, STAU1, FIRRM, ACSL3, TBC1D5, VPS53, NBEA, MGAT4A, PLCB1, BAZ2B, ANKIB1, SERPINH1, TFF1, BLTP2, ATXN1, COX6A1, PCMTD1, ESYT1, WDR1,
NPNT, MAP3K3, ALCAM, TTLL10, PICALM, AGAP1, FUT8, RNF24, UPF2, NEK1, ANKRD27, FOXA1, TASOR2, RBM4, CAPZA1, RASAL2, ATP2A2, XPO5, MIA3, ARID1B, ELOVL1, DCDC2, CACNG4, CLINT1, PSMD2,
TUBA1C, DYRK1A, CDK13, MLPH, KIAA1958, DHX15, DIDO1, LRP1B, NALF1, SRPK2, THSD4, KCNJ3, WNK1, WAPL, GAN, QKI, SEC31A, MACF1, ABAT, KIAA0825, KDM1A, CRYBG1, TUBD1, FLNB, PRRC2B,
IWS1, CDC42SE2, HDAC2, MBD5, GLG1, REV3L, CTNND2, XRCC4, GFRA1, DDX42, KAT6B, SPATA17, SARS2, FGF13, HERC2, VRK3, NPC2, UBE2K, SATB2, DIP2A, CDK19, BPTF, NR6A1
